# SA-1460136

Organism: Homo sapiens
Source: Harmonizome dataset LINCS L1000 CMAP Chemical Perturbation Consensus Signatures
Set type: small molecule perturbation
Association: gene-small molecule associations by differential expression of gene following small molecule perturbation
Measurement: gene expression by L1000 assay

Increased expression (1):
- NFKB2 (nuclear factor kappa B subunit 2)
